TMEM258
Homo sapiens, Harmonizome dataset LINCS L1000 CMAP CRISPR Knockout Consensus Signatures

transmembrane protein 258.  (NCBI Entrez Gene Database, 746)

Link: https://ncbi.nlm.nih.gov/gene/746
Set type: gene perturbation
Association: gene-gene associations by differential expression of gene A following perturbation of gene B
Measurement: gene expression by L1000 assay

Increased expression (249):
MAP7, AKR7A2, GAPDH, ENPP1, FCGBP, ID1, CCNB1, FGFR3, CLCA1, TIMP3, GPX2, OLFM4, TMEM158, SFRP4, AKR7A3, CEACAM5, SLC25A14, PROM1, PRKAR2B, GNG11, SPINK4, REG3A, IKBKE, PTPRN2, KRT20,
RHOBTB3, SPRY1, HMGB2, PTTG1, IGFBP5, ENC1, SCD5, DMBT1, DEFA5, ADGRF5, MUC2, ADARB1, SCD, CEACAM6, ACAT2, ELN, LTBP1, CASP10, REG1B, KRT19, DEFA6, TRIB2, PTPRD, RNASE1, GPA33,
TFF3, FST, PDGFRA, DUOX2, LGR5, BCL11A, ATP10B, PCP4, DYNLL1, LYZ, SEC23A, CPE, LMO3, COMP, ARHGEF9, FASN, FOXF1, STAP2, PFKL, LXN, CTSK, EPHB2, MAD2L1, TMT1A, ICA1,
ASCL1, THBS1, EFNB2, DLK1, CLEC7A, PRDX4, XIC, AREG, AMIGO2, MYH11, ADAMDEC1, VIL1, SOX9, HMGN4, PIGR, PLAT, NOX1, SMYD3, HEBP2, HIRA, MSH2, ATP8A1, NBL1, REG1A, CDH11,
CREB1, HEPH, SLC37A4, SPINT2, PCSK1, RAD21, COL2A1, CLEC2B, RNF43, CLCN3, MRPL12, FAM162A, ZBTB20, RRM2, FABP1, NSG2, TOX3, SLC5A6, AGR2, FABP4, TARDBP, ZSCAN18, CHMP3, TPSAB1, PPP1R3C,
CBX3, PRKD3, CCNB2, ATP9A, MARCKSL1, PFDN4, BLTP1, TMEM14B, WFDC1, CCDC85B, ACTG2, DLG3, KCNJ2, SLC25A24, NPM3, RPIA, FXYD6, ISYNA1, NR2F1, FBN1, TMEM106B, MSANTD2, CDH17, LBR, TXNIP,
DEK, ANP32E, TENT5C, EIF1AX, TOB1, PRDX2, SNRPG, DGKZ, NUDT11, FOXF2, CSE1L, CACNA2D2, ZNF652, LMNB1, LCN2, SCN3A, HPCAL1, TMEM106C, ACTL6A, CXCL12, UGT2B17, NOTCH1, PHACTR2, MGP, TMEM168,
SLC39A8, SPINK2, TSPAN5, SATB2, GSE1, HMGN2, CDC25B, ACTR3, CES3, CYP51A1, DDAH1, COX7B, MCF2L, RPA3, HBZ, GUCA2A, PIP5K1B, PDE9A, CADM1, ROBO1, EPCAM, FBLN1, HDAC1, PMP22, PLPP3,
LRP1, ABCD3, INSIG1, PRSS3, PANK3, CBX7, LRBA, ALDH3A2, CLDN4, NDUFA5, MICAL2, COPS4, ATP2C2, CREBL2, INSM1, AMD1, EML4, CEP43, GTPBP8, GALNT11, NQO2, CDX1, CRLF1, MMP9, PEG3,
KLHL23, SLC2A4RG, FABP5, SMC1A, SEH1L, S100PBP, ITGB3BP, CHST2, SLC37A1, NELL1, SDC1, HPF1, MCUB, CA9, PTK2, PPP3CB, AUTS2, ADGRG6, ITM2A, EPB41L4B, NR3C2, HLA-DOB, LEFTY1, EPS8L3

Decreased expression (249):
PUF60, SLPI, HSPA1A, CRYAB, DEFB1, TACSTD2, MT1X, LTF, MYBPC1, CRIP1, KRT14, NEFH, MT1G, EIF1AY, CA2, HSPA2, PSAP, MT1H, GSTP1, CDKN1A, RRAD, MT1HL1, MT2A, MAFB, RPS4Y1,
MT1F, MAGEA3, HSPB8, MX1, PLAAT3, SLC1A1, KRT17, TNNC1, TNFRSF10B, HSPH1, IFI16, CPM, IRS2, RUNX3, BIN1, GAB2, KLHL41, KLF6, CX3CR1, CYP4B1, HSPA6, OXTR, CLEC11A, SERPINB2, WFDC2,
EGR1, ALOX5, CCL4, ADGRG2, TRIP6, LRRFIP1, CSRP2, MYL2, SLC43A3, FOSL2, ACSL1, ZNF281, SCGB2A1, SCEL, KLK5, MAGEA4, PLP1, FLRT3, MT1E, FGG, EEF1D, HMOX1, EGFL6, PPP1R15A, MAGEA12,
CLIC5, NRBF2, BAG3, TPD52L1, HOXB2, SIRPA, TMPRSS4, GRB14, IFI27, AQP3, CSTA, FKBP11, ATF4, P4HA2, MVP, MMP10, PRAME, VPREB1, CCN3, RYR1, LGALS3BP, TNFAIP2, JMJD6, ABCA8, MSX1,
IL15, GRN, FGB, HEATR1, STEAP1, POLR2I, TPM2, LGALS3, CRK, CRP, CXCL6, GPX1, ACTA1, NCF2, LAMC2, ETNPPL, IFI44L, RFTN1, HOMER2, KIN, RHOF, CASP7, YBX3, PALMD, PMAIP1,
CLPX, TEX10, GOLM1, STIP1, TSPAN8, CAV2, TRIM22, FOXO1, BAZ1A, CAPN2, IGFBP2, MNDA, UGT2B4, IFIT3, MME, ARPP19, INHBE, FADS3, FASTKD5, FRMD4B, WNT5A, ALOX5AP, SYBU, EGR2, AGPS,
HBB, AKAP12, SPPL2B, ETNK1, RAB38, TTN, MYOZ2, NIBAN1, SYNE3, RELB, DNAJB2, SLN, HOXB6, ZYX, FBXW7, ELF1, IL1R2, MYL1, PFKP, PDZK1, CHEK2, RETREG1, COL1A1, KLK10, DRC9,
C9, CKM, NID1, GPR137B, CTSH, APMAP, ISG20, FABP3, GBA1LP, CXCL5, AFM, GPNMB, ENPP2, ADGRE5, EIF5B, APOBEC3A, AHNAK2, POPDC3, MAP7D1, HSPA4L, CYB5R2, GAS2, BOP1, ARHGEF3, WBP4,
PSMB8, SMPX, GSDME, MAP3K7CL, CFI, CSRP3, SULT1C2, SHOC2, LCP1, TANK, ACTN2, CAPN3, SCUBE2, DNAJA1, RBM47, BTG2, RBKS, LAMB3, PAK1, NAT1, HPS5, IFI30, TSC22D3, ACAA1, GRINA,
TNFSF11, TNFSF10, SLC25A46, S100A12, SOAT1, SLC19A2, PLAUR, TPM3, STOM, MAOB, SERPINH1, CCL20, ERGIC2, TNNC2, BHMT2, CAPNS1, ANXA2P2, KLK6, MAGEA1, CTSV, ZMAT3, ALDH8A1, PITX2, HSF1
